Gene list: K562 PFI-1 10NM 24H
Species: Homo sapiens
Database: Enrichr library Sciplex Drug Perturbation Signatures 2025
Set type: genes differentially expressed after treatment with a drug or compound
Resource: https://jaspar.elixir.no/

Up-regulated or higher (498):
SEMA4B, CDK13, TUT4, PBRM1, EPAS1, NUDT3, IDE, CAP1, FTL, PRKAR2A, TRIP12, RAB31, POTEF, EIF1, CCNB1, CEMIP2, TMEM87A, ATP6V0B, LRP10, UBE2Q2, DYM, WDR36, PTP4A2, TSLIG1, FXYD5,
TAF12, VARS1, TAPBP, H3-3B, TGFB1, TP53BP2, GNAQ, KIF4A, TXNIP, GABPB2, CCNL1, DIAPH1, PKM, MFSD12, ZNF397, MDN1, FXR1, SORT1, SLC39A9, ITGB1, CSMD1, MGME1, SBF2, HNRNPA1, SLC2A3,
DYRK1A, GNB2, YWHAE, TRAPPC9, DDX50, VDAC2, SRSF9, RPL6, GOLM2, TPGS2, PRKCB, TARS1, INSIG1, DOCK9, OTUD5, ZNRF3, WDR62, BMPR1A, POM121, PLCL1, CFH, ACVR2B, ZFR, RPS11, NSD3,
MDK, ACSS2, EZH2, RANBP9, UBE3C, RCOR1, PDE3B, FAM78A, SECISBP2L, RNF138, LRRFIP1, LIMS1, RBM39, CENPF, MKI67, ELP4, SMIM8, CENPE, RAB5A, TBL1X, CRK, SRFBP1, MED27, ECD, PDCD11,
HERC1, ATAD2B, SEPTIN6, MRAP2, APOBEC3C, RAB10, ADAMTSL4, CEP85L, TPX2, PITPNA, ZNF586, TFDP2, RNF19A, CYP20A1, EIF3A, KIF5B, FBXO11, LMBR1L, P4HA1, CAMLG, PRRC2C, HELZ, ASH2L, IMMP1L, GAPDH,
EIF4G3, BLM, CEP290, USP9X, UBTF, SPAG9, KRT18, ZC3H13, COX8A, PAN3, MPHOSPH6, APOE, GALK2, PHF3, HBG1, NEMP1, AP1G1, PRPF40A, MCF2L2, CCNF, OGA, PPP1CA, GTF2IRD2B, TPM4, XIAP,
RRP36, DRC8, MARK3, ADGRE5, RB1CC1, FAM135A, MYO9B, GSTO1, COX6A1, TXNRD1, WT1, GPATCH8, PPM1B, PRP4K, KHDRBS1, TIMP1, TMEM131, FNBP4, GDI2, RIOK3, USO1, DMD, ALDH1A2, OGDH, ITSN2,
CSNK2A2, CKAP5, PRPF38B, HEXB, GIPR, RPS19, CEP350, RAPGEF1, JMJD1C, EXOC6, HECTD1, ATP2A3, FBXL20, RORA, TRIM24, MAP4K3, PSMA1, LDLR, LYRM4, NAMPT, ELF2, COX7C, PPP1R9B, HMGCS1, DNAJC3,
ATP11B, USP12, MARCHF7, TRIM37, CNOT10, YY1, SERPINB9, RPL10A, RPL3, USP34, PRAME, RSRC1, TMPO, THRAP3, NKTR, RRP1B, TOR1AIP2, PHF20L1, TMEM116, ESYT1, UBAP2, ITGAV, VRK3, LOC112694756, ACBD3,
RYBP, INTS2, CCDC18, GLO1, CASS4, TNRC6A, MACF1, NUFIP2, ZFYVE9, LRIG1, MTF2, BPTF, ZNF440, TMBIM6, UBC, ANKIB1, TOP2A, HMBOX1, PROC, NCOA6, DCHS2, SSR2, HPRT1, TTC3, KNL1,
TTLL7, CDC42BPB, EDARADD, BCL2L1, GMPR, DAZAP1, LSM7, TFPI, ANP32A, SUPT6H, SEM1, SCAI, TMSB10, EIF2AK1, GLE1, PHF20, CAPNS1, GRB2, NUCB1, USP14, EIF2S2, XPO5, DENND4C, DYNC1LI1, EGR1,
NUP62, NFE2L2, TOP1, KLHDC10, RPS6, RBBP6, WDR37, PUM1, STAT3, SMAD2, ARL5A, USP21, H2AC6, IQGAP2, PCDHB16, HDAC2, ATP1B3, EP300, RPLP1, HOMER2, PIK3C3, SETD5, TENM1, GNGT1, PEX6,
HADHB, LSR, ARHGEF12, ZFAND6, RPS6KA3, CLIC1, R3HDM2, WRNIP1, CLIC2, RBM6, PURA, TXNDC12, PDLIM7, STAT5A, TTC21B, WIPI1, ABHD18, RLF, SORBS1, ELOVL6, F2RL3, UQCRH, IGF2BP1, ATP6V0A2, KDM2A,
EDEM3, XPO1, MGAT5, SDHA, CDK19, SCN9A, ASCC1, MRPS18B, TUBD1, FAU, PSMD1, TFRC, MYL12A, RABGAP1L, TACC3, DEPDC1B, FDFT1, RPN2, SLC30A5, BRIP1, PLD3, IARS1, TPM3, SQSTM1, RNASEH2B,
COP1, ERBIN, TMEM267, UBE2J2, EIF4G1, ZMYND8, MRPS34, PRR16, MSH3, CHIC2, PCM1, MSMO1, DNAJB14, POLG2, ZCCHC8, UBE2B, ACER3, EIF3B, GTSE1, GGT7, ILRUN, CBL, VMP1, NUP214, MARK2,
RBM5, SF3B1, HP1BP3, DUS3L, TMEM273, UBE3A, GCLC, FKBP8, HERC4, ENO1, INVS, SUPV3L1, GTF3C1, KIFC3, TFB2M, SOS2, HUWE1, BRD10, DBF4, ARID1A, IGF2R, CPOX, ATF6, AARS1, RAB3GAP1,
TAF2, FTH1, CAPZA1, CTNNBL1, USP1, STX8, DOCK2, POLA1, CALN1, CMTM6, BRWD1, SLC1A5, RPS8, SEPTIN7, ARHGAP11B, CHCHD2, YWHAZ, EPRS1, MIGA1, KARS1, KDELR1, ANKMY2, PTBP1, IL6ST, HIVEP1,
GBE1, KCNQ5, TMEM69, TRRAP, ARLN, UBE3B, MUSK, PHTF2, SLC25A37, CAPZB, NPC1, ADNP, ACAP2, ATRN, RARS1, TCP1, CPEB3, RESF1, SNX6, KIF2A, CHD4, KIFC1, RELN, PI4KA, CLCN3,
CDYL, FAM117A, MICU1, MAP4K5, XKR3, ARID1B, SMG6, EXOG, CD81, PALS1, TNPO3, MFGE8, SCD, VIRMA, RARS2, HSDL2, GTF2IRD1, DDX55, GRIN2D, ARID4B, TANK, TGOLN2, ARHGEF2, USP20, OSBP,
CLPX, PA2G4, STIM2, UBE2D2, LNPK, HLCS, HNRNPA2B1, SBNO1, RPL14, CALR, RICTOR, ASCC3, GLB1, LAMP2, NFATC3, EEF1A1, RHOG, DOCK11, KMT2A, WWP2, UBR4, FNIP2, KIF2C

Down-regulated or lower (499):
SSH2, ADAR, RPL27A, RPL30, NT5DC3, CLTC, KANSL1, TP53BP1, TENT2, NCOA3, ZRANB3, MIB1, BRI3BP, PRPF6, PPIB, DIP2B, MICAL2, ATG7, TIMM23B, HNRNPF, KIF14, PITRM1, HSPD1, IFT88, NSRP1,
AIG1, TMEM117, BMP2K, WDR44, SCARB1, LMNA, NMU, MAP1B, HSP90AA1, ERI1, FANCD2, TNIK, XPR1, FCHO2, RPS20, NLN, SLC39A6, ZCCHC14, TTC7B, FAM13A, NDFIP1, SLC38A2, DENND1A, FTO, DENND4A,
SUMF1, SEC11A, ATAD5, KRIT1, SFSWAP, EVI5, MYO3B, CWC27, LYRM7, CHST11, ANAPC5, LMAN2, GART, RBM14-RBM4, PDE4DIP, FASTKD1, FSCN1, NEBL, STRBP, ARL15, NUP35, AFDN, ADAM10, MICAL3, OPHN1,
SIRAL2, SRP72, MOB3B, SMYD3, DDX46, RPL36, GPC5, SUSD1, AGPAT3, TRIM27, ATP6V0E1, ARL6IP6, FOXJ3, ABL1, MAST4, KLC1, SERINC5, NSMCE1, STXBP5, CLIP2, GABRE, MAPK1, NSD1, PALB2, QKI,
DLG1, UBE3D, EML4, FARS2, FLNA, EWSR1, SLTM, PUM2, COA1, CTDSPL2, LIN9, HDAC1, EVL, BCAS3, SFXN5, ST8SIA6, RPL28, LSM14A, PPA1, DYNC1H1, MED15, EYA3, MFN2, IMMT, PTPRS,
ZDHHC14, SMAP2, KRT19, CD59, PARVB, SPIDR, GFPT1, P4HB, MRE11, ATXN7L1, ABI1, GALNT10, RNF149, RPL29, LYN, ARID3A, UVRAG, SDF4, HSPB1, L2HGDH, ATM, GABRG3, FAT1, BLTP1, SLC22A23,
MLLT6, TRAPPC12, ATAD2, PPP2R5C, SPG11, VIM, ATP6V1A, PDE8A, RNF170, ELAPOR2, NCKAP1, DPP7, HS2ST1, ZSCAN5A, SLC25A3, AK1, INTS9, NSMAF, DMXL1, RC3H1, TAF4, PTK2, VWA8, SLC20A2, MBTD1,
LRRC8B, ADCY7, SLC35D4, SLC3A2, HBZ, CD2AP, NFAT5, ABCC4, SRSF4, PEX14, RBPJ, FRRS1, POLR1A, KRT8, AP3B1, TNFRSF10A, SNX9, MED14, SINHCAF, PIF1, TATDN1, ASH1L, KSR1, RNF115, POLE,
TNFAIP8, PACSIN2, CTBP2, RAD18, DNAH14, BBX, RNGTT, AGO3, PDZD8, PPARGC1B, ST6GAL1, NUP107, ABHD3, GLG1, ATXN2, GATA3, CPEB4, RAP1B, WRN, GPATCH4, RTN3, SPIRE1, LRP12, LIMD1, FBXW11,
GSK3B, TYW1B, RHCE, SRPK1, KAT6B, LTBP1, HEATR1, ARID2, PPIL2, TFR2, ST3GAL2, MCM7, INTS7, YEATS2, SYNCRIP, RBM26, FBXO46, CNNM2, BRAF, GDNF, NIBAN1, POLA2, EIF2AK2, FNBP1, SH2B3,
CCT3, TOMM40, CAMK2G, FHIT, KCNAB2, CENPP, PHIP, MYL6, SRBD1, RAI1, PPM1E, CCDC6, MARCHF6, MEIOB, SARS2, IMMP2L, MRTFB, MAML2, STRN3, PTCD3, KAZN, CHD1, IBTK, TCF7L2, GGA1,
CTNNBIP1, RPL22, HIP1, TBC1D5, KLF3, STK26, ETF1, TOP2B, CCSER2, CMSS1, SKAP2, SMIM44, SOX6, PUS7, FYN, XRCC4, RABEPK, CEP170, MSI2, NDUFAF2, CDR2, CREBBP, YARS2, WASL, MYB,
LATS1, AP2B1, ZFYVE28, PTPN12, LAMB1, ZNF566, UBE2Z, STXBP1, EIF4B, SYMPK, SMARCA4, UBN2, ALMS1, CLIP1, KIF13A, DHX15, SUCLG2, LYPLA1, MECP2, AGAP1, TAC4, TKT, TRAM1, PRKAR2B, NASP,
NSUN2, TMEM245, BRCA1, NUP160, CDKAL1, VHL, LARS1, ARFGEF1, SERBP1, USP24, EHBP1, USP33, BRCA2, PRDM10, ZFPM2, PTPRF, MYO19, CLN6, PRKX, GOT2, NSMCE2, AGPAT5, KATNBL1, TRAP1, MACROH2A1,
GFOD1, CBFA2T2, DTNBP1, MAGT1, EGLN1, ERC1, EXOSC1, CDC14A, MTHFD1L, FOXP1, CARS1, DSTYK, TNRC6B, SOD1, FGGY, SMC5, SMCHD1, ZNF804B, SLC25A13, UTP6, AGFG1, FOXK2, COMT, LRP8, DPEP2,
SFPQ, NUMB, ATP2B4, TNPO2, NR3C1, ATP6V0A1, SLC25A25, MSH2, MAPKAP1, BLVRB, PHF21A, TM7SF3, MORC3, MACC1, FOXN2, CHCHD3, CDH12, TMOD3, SKI, PKIB, TEAD1, BTRC, ACTR3B, DDX39B, KDM3B,
DNAJC17, CSNK1G2, DDX10, FOXK1, PRELID2, ANKRD11, MINPP1, FGF13, UBE2N, PPP1R21, MPG, POLE2, BZW2, LIN54, OS9, CCDC47, WAPL, RPS2, SEC31A, DNM2, SMPD4, OSBPL9, PRKCSH, COG5, GMDS,
ZEB2, NT5DC1, YTHDF2, SGMS1, CRPPA, ITFG1, ZC3H8, BAZ1A, GGA2, IGF2BP2, STK4, KDM5B, PRKAR1B, QRICH1, IL23R, SIK2, SHOC2, RPLP2, RMND1, ENOSF1, UCK2, AMBRA1, EPS15, UBA6, MARCHF3,
NR2F2, EPS15L1, EFTUD2, ZNF83, GLUL, H4C8, LRBA, POFUT4, SNTB2, RBM28, APOC1, RREB1, BCAT1, PCSK6, SH3GL1, ANO10, TCF3, MRPS25, STAT5B, PARP4, MINDY2, SRPK2, ARHGAP17, CDK12, PDXDC1,
SNX3, MYO1D, FOXRED1, PIK3CA, DENND1B, RRM1, KAT6A, TUBGCP3, IPO7, NFIA, YES1, NEDD4L, TRA2A, MSN, NIPAL3, MBNL1, RFC2, ZNRF1, ARMC8, MRPL13, SZRD1, PPP2R5E, PRMT3, LRRC61
